# MAPK

Organism: Mus musculus
Source: PROGENy, top 500 responsive genes
Method: consensus signature learned from many pathway perturbation experiments; genes are ordered by significance

Genes that rise when the pathway is active (273):
- Dusp6: weight 16.86
- Spred2: weight 3.50
- Spry2: weight 9.48
- Etv5 (ets variant 5): weight 5.99
- Epha2: weight 6.31
- Phlda2: weight 3.86
- Fosl1: weight 9.00
- Spry4: weight 10.11
- Dusp4: weight 7.80
- Slco4a1: weight 4.08
- Phlda1: weight 7.05
- Etv1: weight 3.56
- Slc20a1: weight 6.81
- Stx1a: weight 2.22
- Elk3: weight 3.00
- Nt5e: weight 5.84
- Phc2: weight 2.40
- Spred1: weight 6.21
- Bzw1: weight 2.78
- Ccnd1: weight 6.26
- Areg: weight 4.93
- Uba2: weight 2.08
- Pwp2: weight 1.33
- Trib1: weight 4.18
- Gpr3: weight 1.63
- Hmga2: weight 3.73
- Polr3g: weight 2.83
- Yrdc: weight 3.63
- Dcbld2: weight 3.37
- Slc35f2: weight 2.85
- Lrp8: weight 4.51
- Aen: weight 3.22
- Top1: weight 3.63
- Entr1: weight 1.56
- Cdca4: weight 3.01
- Fermt1: weight 2.33
- Grpel1: weight 2.67
- Xrcc3: weight 1.54
- Prnp: weight 2.60
- Ldlr: weight 3.07
- Mcl1: weight 3.01
- Wdr3: weight 2.30
- Cbfb: weight 2.34
- Mcmbp: weight 1.89
- Mier2: weight 0.96
- Krr1: weight 1.46
- Nup50: weight 1.77
- Brix1: weight 2.87
- Ubash3b: weight 4.97
- Dusp7: weight 2.45
- Rnf138: weight 2.36
- Smurf2: weight 3.03
- Hmga1: weight 2.87
- Pals2: weight 2.24
- Mphosph6: weight 2.24
- Capn15: weight 1.46
- Tex10: weight 1.77
- Taf1a (TATA-box binding protein associated factor, RNA polymerase I, A): weight 3.21
- Mmp1a: weight 8.52
- Qsox2: weight 2.02
- Gtpbp4: weight 3.05
- Sh2b3: weight 4.25
- Rnf126: weight 1.77
- Lif: weight 5.92
- Tsr1: weight 1.91
- Rrp1: weight 1.28
- Nip7: weight 3.41
- Mcfd2: weight 1.69
- Serpinb8: weight 2.13
- Egr1: weight 8.15
- Ddx21: weight 4.09
- Ccdc86: weight 3.21
- Usp36: weight 1.68
- Rassf8 (Ras association (RalGDS/AF-6) domain family (N-terminal) member 8): weight 1.43
- Pum3: weight 2.01
- Qtrt2: weight 1.55
- Polr1g: weight 2.69
- Tnfrsf12a: weight 5.03
- Eif4e: weight 1.64
- Pdss1: weight 2.61
- Mrgbp: weight 1.61
- Ubiad1: weight 1.36
- Tex30: weight 2.75
- Blm: weight 3.17
- Sh3tc2: weight 1.54
- Mak16: weight 3.17
- Slc25a15: weight 2.46
- Ier2: weight 4.29
- Odc1: weight 4.56
- Polr1e: weight 1.73
- Tomm34: weight 1.81
- Rfwd3: weight 2.77
- Itga6: weight 2.77
- Lonrf3: weight 1.99
- Seh1l: weight 2.76
- Trmt6: weight 3.90
- Cry1: weight 2.95
- Nle1: weight 1.72
- Ube2s: weight 3.71
- Gart: weight 1.60
- Ppat: weight 2.13
- Noc3l: weight 2.90
- Ipo7: weight 1.79
- Magoh: weight 1.74
- Ndufaf4: weight 2.74
- Slc45a3: weight 1.74
- Wdr74 (WD repeat domain 74): weight 1.72
- Pfdn2: weight 2.73
- Fip1l1: weight 1.58
- Fjx1: weight 2.93
- Foxd1: weight 1.88
- Dscc1: weight 2.17
- Tgfa: weight 3.69
- Ptpn12: weight 2.03
- Snrpb: weight 2.31
- Cdc45: weight 3.74
- Rfc3 (replication factor C (activator 1) 3): weight 3.47
- Wdr43: weight 2.90
- Cdc42ep2: weight 1.88
- Ier3: weight 8.32
- Irak1: weight 1.74
- Slc35g2 (solute carrier family 35, member G2): weight 1.50
- Myo19: weight 1.34
- Rpp25: weight 1.63
- Mcm10: weight 4.42
- Crlf3 (cytokine receptor-like factor 3): weight 1.55
- Ect2: weight 2.49
- Myc: weight 4.92
- Gnl2: weight 2.33
- Maff: weight 5.60
- Hpcal1: weight 2.91
- Esf1: weight 2.09
- Tagln3: weight 1.65
- Chd1: weight 2.09
- Upp1: weight 3.87
- Steap1: weight 2.91
- Slc25a19: weight 3.48
- Mad2l1 (MAD2 mitotic arrest deficient-like 1): weight 3.42
- Bysl: weight 2.53
- Pprc1: weight 2.84
- Amd2: weight 2.75
- Amd1: weight 2.75
- Nom1: weight 3.04
- Wnk4: weight 1.62
- Errfi1: weight 9.26
- Polr2d: weight 1.60
- Lyar: weight 5.17
- Cep72: weight 1.53
- Kbtbd2 (kelch repeat and BTB (POZ) domain containing 2): weight 1.89
- Ccne1: weight 1.81
- Eif5a2: weight 1.99
- Plaur: weight 3.78
- Dhodh (dihydroorotate dehydrogenase): weight 1.20
- Entpd6 (ectonucleoside triphosphate diphosphohydrolase 6): weight 1.12
- Tfam: weight 2.01
- Chaf1a: weight 1.97
- Arpc5l: weight 1.98
- Zfp473: weight 1.50
- Tra2b: weight 1.77
- Gjb3: weight 1.39
- Plek2: weight 2.94
- Mrto4: weight 2.92
- Nolc1: weight 2.87
- Nsun2: weight 3.25
- Nol6 (nucleolar protein family 6 (RNA-associated)): weight 1.82
- S100a16: weight 4.20
- Eif2b2: weight 1.72
- Fbxo45 (F-box protein 45): weight 2.76
- Tfb1m (transcription factor B1, mitochondrial): weight 1.94
- Tmem185b: weight 1.71
- Sowahc: weight 2.92
- Hbegf: weight 3.16
- Itprid2: weight 1.82
- Cdk5r1: weight 1.23
- Dazap1: weight 1.46
- Itpr3: weight 1.05
- Nup54: weight 0.92
- Tcerg1: weight 1.39
- Nop16: weight 2.37
- Ppm1g: weight 1.73
- Uchl5: weight 1.67
- Enoph1: weight 1.35
- Rad18: weight 2.54
- Utp18 (UTP18 small subunit processome component): weight 1.51
- Ube3c: weight 0.88
- Dnajc2: weight 1.34
- Wwtr1 (WW domain containing transcription regulator 1): weight 2.18
- Hes1: weight 2.56
- Prmt3: weight 2.43
- Pno1: weight 2.17
- Hspa14: weight 1.79
- Psmc3ip: weight 2.17
- Smagp: weight 2.48
- Stk10 (serine/threonine kinase 10): weight 1.69
- Egr3: weight 5.71
- Kcnn4: weight 3.06
- Txlng: weight 1.88
- Chsy1: weight 2.90
- Ercc6l: weight 2.41
- Has3 (hyaluronan synthase 3): weight 2.14
- Wdr12: weight 1.74
- Tlr4 (toll-like receptor 4): weight 2.54
- Surf2: weight 1.40
- Ntsr1: weight 1.40
- Tomm40: weight 2.04
- Ifrd2: weight 2.48
- Pak1ip1: weight 2.99
- Snrpd1: weight 2.30
- Syncrip: weight 1.56
- Dcaf13: weight 1.23
- Rrp1b: weight 1.61
- Tipin: weight 3.22
- Trip13: weight 3.64
- Cdc25a: weight 2.88
- Rrm2: weight 5.14
- Rif1: weight 1.25
- Kpna4: weight 1.31
- Rbm15: weight 1.03
- Polr3d: weight 1.60
- Nop14: weight 1.72
- Acot7: weight 2.22
- Ran (RAN, member RAS oncogene family): weight 2.11
- Rrp7a: weight 1.64
- Fbxo5: weight 3.10
- Kif18b: weight 2.77
- Pdcd2l: weight 3.15
- Srpk1: weight 1.59
- Cfap20: weight 1.66
- Mybbp1a: weight 1.95
- Kif20b: weight 1.68
- Gins3: weight 2.39
- Nup58 (nucleoporin 58): weight 1.98
- Tmem170: weight 1.80
- Acox2: weight 2.80
- Tnfrsf10b: weight 1.86
- Utp6: weight 1.21
- Coro2b: weight 2.77
- Emp1: weight 2.80
- Ptrh2: weight 1.71
- Ctps1: weight 4.03
- Abce1: weight 2.72
- Vrk1 (vaccinia related kinase 1): weight 3.03
- Lat2: weight 0.88
- Stk40: weight 2.01
- Rrp9: weight 1.98
- Exosc2: weight 1.68
- Rab28: weight 0.79
- Actn1: weight 2.17
- E2f4: weight 0.95
- Abcf2: weight 1.14
- Xpo6: weight 1.27
- Tubg1: weight 2.80
- Pole2: weight 3.59
- Ddx10: weight 1.47
- Prpf4: weight 1.95
- Spc25: weight 3.79
- Ptpre: weight 1.38
- Csgalnact2: weight 1.75
- St3gal1: weight 2.15
- Nup155: weight 2.06
- Gins4: weight 1.83
- Sgms2: weight 2.64
- Itga3: weight 2.17
- Nf2: weight 1.11
- Sack1g: weight 2.01
- Hivep3: weight 1.26
- Pitpnb: weight 1.78
- Eif1a: weight 1.77
- Eif1ax: weight 1.77
- Exosc9: weight 2.02
- Itga2: weight 4.29
- Gspt1: weight 1.33
- Hmox2: weight 1.42

Genes that fall when the pathway is active (227):
- Tmem59: weight -2.26
- Gm5617: weight -2.37
- Gabarap: weight -2.96
- Ech1: weight -2.29
- Sh3bgrl: weight -2.72
- Stx8: weight -1.11
- Scpep1: weight -1.93
- Dazap2: weight -1.41
- Tns3: weight -2.73
- Tmub2: weight -1.67
- Arhgef17: weight -1.40
- Man2b2: weight -1.92
- Prcp: weight -1.28
- Sirt2: weight -1.32
- Rab26: weight -3.44
- Fam149b: weight -1.34
- Lamb2: weight -2.39
- Zbtb3 (zinc finger and BTB domain containing 3): weight -1.57
- Rab5b: weight -2.08
- Mccc1: weight -1.92
- Srp14: weight -1.59
- Spg11: weight -1.34
- Fmo5: weight -1.50
- Mgst3: weight -1.45
- Kiaa1522: weight -2.30
- Pbx1: weight -3.00
- Dnase2a: weight -1.82
- Rragc: weight -1.53
- Tom1: weight -1.78
- Kansl1l: weight -1.52
- Selenop: weight -3.16
- Msrb2: weight -1.76
- Anxa4: weight -3.31
- Dglucy: weight -1.58
- Vps13c: weight -1.47
- Vps39: weight -1.67
- Bsdc1: weight -1.21
- Nmrk1: weight -1.84
- Acot8: weight -1.09
- Dctn3: weight -1.59
- Cat: weight -1.93
- Armcx3: weight -2.23
- Hadhb: weight -1.82
- Armcx6: weight -0.97
- Sgsm3: weight -1.00
- Ssbp2: weight -2.28
- Dbp: weight -1.90
- Plpp1 (phospholipid phosphatase 1): weight -2.92
- Itfg1: weight -1.31
- Rabgap1: weight -1.17
- Atp6ap1: weight -1.76
- Ctsd: weight -2.50
- Eps8l2: weight -1.48
- Psap: weight -2.63
- Tradd: weight -1.16
- Gstk1: weight -2.59
- Selenbp1: weight -3.20
- Csad: weight -1.27
- Ssh3: weight -1.33
- Bbs9 (Bardet-Biedl syndrome 9): weight -1.12
- Dync2li1: weight -1.36
- Tox4: weight -0.89
- Gpx4: weight -2.06
- Pik3ip1: weight -2.12
- B3galt4: weight -1.26
- Cryzl1: weight -1.28
- Lamp2: weight -2.07
- Abhd4: weight -2.36
- Slc16a4: weight -3.32
- Clu: weight -2.17
- Ift81: weight -1.58
- Bbs1: weight -1.31
- Pbxip1: weight -2.28
- Maged1: weight -2.58
- Tspan31: weight -2.02
- C1rl: weight -2.19
- Mid1: weight -1.94
- Decr1: weight -2.11
- Higd2a: weight -1.43
- Thbs3: weight -2.35
- Cd24a (CD24a antigen): weight -4.17
- Cox7c: weight -1.11
- Meis1: weight -1.79
- Os9: weight -1.65
- Trp53inp1: weight -3.80
- Tbc1d17: weight -1.54
- Retreg2: weight -1.72
- Vps8: weight -1.15
- Prdx5 (peroxiredoxin 5): weight -2.29
- Cdk19: weight -1.70
- Rnf170: weight -1.41
- Echdc2: weight -1.38
- Aldh3b1: weight -1.99
- Zfp608 (zinc finger protein 608): weight -3.31
- Pdk2: weight -1.76
- Ing4: weight -2.22
- Asah1: weight -1.52
- Zbtb20: weight -1.96
- Hsd17b4: weight -1.20
- Arl6ip5: weight -2.33
- Matn2: weight -3.42
- Carf: weight -1.53
- Ndufa2: weight -1.07
- Add3: weight -3.22
- Mindy1: weight -1.69
- Syf2: weight -1.19
- Acsf2: weight -2.17
- Sirt3 (sirtuin 3): weight -0.86
- Ppic: weight -1.81
- Pgap3: weight -1.27
- Rabac1 (Rab acceptor 1 (prenylated)): weight -2.09
- Itm2b: weight -2.01
- Rnf146: weight -1.89
- Ppcs: weight -1.48
- Mllt3: weight -1.78
- Cdkl3: weight -0.82
- Pdlim1: weight -3.24
- Aldh6a1: weight -2.33
- Fggy: weight -1.04
- Pabpn1: weight -1.94
- Ccdc92 (coiled-coil domain containing 92): weight -2.12
- Mmut (methylmalonyl-Coenzyme A mutase): weight -1.53
- Mppe1: weight -1.41
- Vps41: weight -1.77
- Ypel5: weight -3.60
- Cln3: weight -1.45
- Rabgap1l (RAB GTPase activating protein 1-like): weight -1.17
- Tbc1d8b: weight -1.46
- Lyrm9: weight -1.38
- Atg14: weight -2.31
- Aldh2: weight -1.82
- Slc44a2: weight -2.88
- Chmp2a (charged multivesicular body protein 2A): weight -1.86
- Phyh (phytanoyl-CoA hydroxylase): weight -2.10
- Plaat3 (phospholipase A and acyltransferase 3): weight -1.81
- Slc25a29: weight -1.59
- Vav3: weight -2.56
- Papss1: weight -1.55
- Ermap: weight -1.63
- Litaf: weight -1.70
- Rufy1: weight -0.78
- Klc4: weight -1.30
- Ergic3: weight -0.69
- Eapp: weight -1.89
- Phkb (phosphorylase kinase beta): weight -1.35
- Tcf25: weight -0.99
- Osbpl1a: weight -1.38
- Neu1: weight -2.11
- Dnajb2: weight -2.10
- Nme3: weight -1.74
- Zfp46: weight -2.71
- Cited2: weight -3.53
- Sh2b1: weight -0.86
- Atraid: weight -1.34
- Etfdh: weight -1.36
- Fbxo2: weight -1.17
- Pfdn5: weight -1.46
- Lzts2: weight -1.84
- Pepd: weight -1.46
- Idh1: weight -2.48
- Pigt: weight -0.79
- Ncoa2: weight -1.35
- Kiz: weight -1.64
- Dcaf5: weight -1.25
- Tlr3: weight -2.76
- Sat2: weight -2.56
- Hexa: weight -0.88
- Lamp1: weight -1.23
- Pld3: weight -1.72
- Ankmy2: weight -1.75
- Klhdc8b: weight -2.69
- Sox4 (SRY (sex determining region Y)-box 4): weight -2.37
- Trim2 (tripartite motif-containing 2): weight -1.62
- Optn: weight -2.91
- Clic3: weight -4.50
- Mrps14: weight -1.22
- Pcyox1: weight -2.47
- Mr1: weight -2.05
- Acadsb: weight -1.64
- Dag1: weight -1.76
- Ajuba: weight -2.66
- Aopep: weight -1.31
- Ncoa1 (nuclear receptor coactivator 1): weight -1.38
- Ncstn: weight -0.81
- Kdm4a: weight -1.23
- Vat1: weight -1.88
- Ndufb4: weight -0.95
- Wdr19: weight -1.24
- Ptrhd1: weight -1.87
- Cstpp1: weight -1.24
- Anxa9: weight -2.22
- Fbxl2: weight -1.41
- Hook2: weight -1.34
- Rhobtb3: weight -2.11
- Gabarapl1: weight -2.65
- Qprt: weight -1.18
- Nbr1: weight -1.59
- Galns: weight -1.05
- Ndufa1: weight -1.31
- Cbfa2t2: weight -1.02
- Agbl5: weight -1.17
- Nupr1: weight -4.21
- Ralgps1 (Ral GEF with PH domain and SH3 binding motif 1): weight -0.66
- Cblb: weight -1.92
- Acaa1a: weight -1.31
- St13: weight -1.41
- Erbb3: weight -1.19
- Hs1bp3: weight -0.79
- Ddah2: weight -1.57
- Klhdc2 (kelch domain containing 2): weight -2.91
- Hmgn3: weight -2.25
- Erbb2: weight -1.15
- Ufc1: weight -1.38
- Mgmt: weight -1.11
- Aph1b: weight -1.49
- Aph1c: weight -1.49
- Ndufb11: weight -1.19
- Fxyd3 (FXYD domain-containing ion transport regulator 3): weight -2.66
- Vps13b: weight -0.96
- Ap1g2 (adaptor protein complex AP-1, gamma 2 subunit): weight -0.96
- Retreg3: weight -1.64
- Shisa4: weight -2.07
- Cdkn1b: weight -2.84
- Ctso: weight -2.33
- Pin4: weight -0.85
- Arid5b: weight -2.11
- Bad (BCL2-associated agonist of cell death): weight -0.86
